DMRT3
Homo sapiens, CM4AI KOLF21J CRISPRi Gene Perturbation Atlas, Harmonizome

Up-regulated genes (272):
ACADSB, ACER1, ACKR4, ADAD2, ADAM15, ADH1A, AJM1, AKAP12, AKNAD1, ALB, ALDH3B2, AMIGO1, ANGPTL2, ANKRD34A, ANKS4B, ANPEP, ANXA13, APLN, APOB, APOBEC3A, AQP1, ARHGAP9, ARHGEF12, ASAP1, ASCC3,
ATXN7, BBS1, BCO1, BEND4, BFSP2, BHLHA9, BLNK, BNC1, BNC2, C19orf44, C1orf162, C22orf31, C6, CABP4, CACNA1S, CAPN14, CARD19, CCDC13, CCDC175, CCDC38, CCIN, CCNA1, CCR4, CD200R1, CD33,
CD47, CD79A, CDK14, CDRT15L2, CERS2, CHAF1B, CHD1, CHLSN, CHP1, CHST5, CIROP, CIROZ, CLEC14A, CLEC4C, CNTLN, COL17A1, CRIPTO3, CRYGB, CSAG3, CSF1R, CTSF, CYP26C1, CYP3A43, CYP4A22, CYS1,
CYSLTR1, DAB1, DAO, DCTN2, DHRS7C, DIPK2B, DNAJB1, DRC5, ECM1, EDAR, EHMT1, EMC10, ENDOU, ERFL, ERG, ETV7, FADS2, FAM124A, FAM3D, FAM90A26, FCER1G, FGD2, FGF7, FGFBP1, FKBP1C,
FOXE3, FRG2C, GABRA3, GFI1B, GLYATL3, GNAL, GNAT2, GNRH2, GPAT2, GPC6, GPR151, GPRASP3, GPRC6A, GRAP, GRIN3B, GUCY2D, H2BC17, HIGD2B, HMGN4, HNF4A, HOOK2, HTR1B, HTRA4, ICAM2, IFT46,
IGFL3, IL10RA, IL26, IL36R, IL7R, IMPG1, JCHAIN, KCNA1, KCNC2, KCNT1, KLHL35, KLK11, KLLN, KY, LAMB4, LBX2, LCN12, LGR6, LILRA2, LMX1B, LOC124902436, LTF, LTK, MAGED4B, MAP3K12,
MAPK11, MAPK6, MEIOSIN, MEOX1, MN1, MST1, MT1M, MYZAP, NCKAP5L, NECTIN4, NEGR1, NHERF4, NLRP14, NOTUM, NPR3, NR2E1, NUGGC, NUP58, NXPH4, OAS3, OPN3, OR1R1, OR51A7, OR52N4, OR56A4,
OR5V1, OR6J1, OSR1, OSTN, P2RY6, PARP14, PCARE, PCIF1, PDE4C, PDYN, PELP1, PGP, PHGR1, PITX3, PIWIL1, PLCB1, PLIN2, PLIN4, PLP1, PLPP4, PMP2, PNLIP, PNLIPRP1, POU3F2, PRB1,
PROX2, PRPF19, PRR20G, PRXL2A, PSD2, PSMA8, PTH2, PTPN12, RAMP2, REELD1, RGS21, RHEX, RIMBP2, RNF227, RPN1, RSBN1L, RTL9, RUFY4, S100A1, SCAND3, SCPPPQ1, SCRT1, SELP, SERTM2, SETSIP,
SIL1, SIM1, SLC25A31, SLC30A4, SLCO1C1, SMIM32, SNTN, SPACA1, SPI1, SPINK14, SPMAP2L, SPRY4, SQOR, SYNE1, SYT5, TARM1, TAS2R19, TAS2R43, THAP10, TLE7, TMC3, TMCO2, TMEM238L, TMEM272, TMPRSS6,
TNIP3, TP53AIP1, TREX2, UCP1, UNC5D, UQCC5, WDR24, WFDC6, WT1, WWC1, XAF1, ZBTB44, ZC2HC1B, ZCCHC7, ZFR, ZNF282, ZNF385A, ZNF534, ZNF596, ZNF705D, ZNF790, ZP2
